Organism: Homo sapiens
Source: Enrichr library Old CMAP
Set type: genes differentially expressed after treatment with a drug or compound
Resource: http://www.broadinstitute.org/cmap/

Up-regulated or higher (100):
- ACACB (acetyl-CoA carboxylase beta)
- ACOT11 (acyl-CoA thioesterase 11)
- ADAM22 (ADAM metallopeptidase domain 22)
- AKT2 (AKT serine/threonine kinase 2)
- AOC2 (amine oxidase copper containing 2)
- APBA1 (amyloid beta precursor protein binding family A member 1)
- APBA3 (amyloid beta precursor protein binding family A member 3)
- APOL5 (apolipoprotein L5)
- ARG1 (arginase 1)
- ARMC6 (armadillo repeat containing 6)
- ASAP3 (ArfGAP with SH3 domain, ankyrin repeat and PH domain 3)
- ATP10B (ATPase phospholipid transporting 10B (putative))
- BAZ2B (bromodomain adjacent to zinc finger domain 2B)
- C10orf95 (chromosome 10 open reading frame 95)
- C1QL1 (complement C1q like 1)
- CARD9 (caspase recruitment domain family member 9)
- CASP2 (caspase 2)
- CCDC33 (coiled-coil domain containing 33)
- CCKAR (cholecystokinin A receptor)
- CD248 (CD248 molecule)
- CD53 (CD53 molecule)
- CDK14 (cyclin dependent kinase 14)
- CDO1 (cysteine dioxygenase type 1)
- CNTN5 (contactin 5)
- COMP (cartilage oligomeric matrix protein)
- COPG2IT1 (COPG2 imprinted transcript 1)
- CPB1 (carboxypeptidase B1)
- CRISP2 (cysteine rich secretory protein 2)
- CTIF (cap binding complex dependent translation initiation factor)
- CTSO (cathepsin O)
- CYLD (CYLD lysine 63 deubiquitinase)
- DEFA4 (defensin alpha 4)
- DICER1 (dicer 1, ribonuclease III)
- ELF5 (E74 like ETS transcription factor 5)
- EPB41L4A-DT (EPB41L4A divergent transcript)
- FAM153A (family with sequence similarity 153 member A)
- FEZ1 (fasciculation and elongation protein zeta 1)
- FGF4 (fibroblast growth factor 4)
- FSCN3 (fascin actin-bundling protein 3)
- GJA8 (gap junction protein alpha 8)
- GOLGA2P5 (GOLGA2 pseudogene 5)
- GPM6A (glycoprotein M6A)
- GREB1L (GREB1 like retinoic acid receptor coactivator)
- GZMK (granzyme K)
- HFE (homeostatic iron regulator)
- ICAM2 (intercellular adhesion molecule 2)
- IL11 (interleukin 11)
- IL33R (interleukin 33 receptor)
- KCNC1 (potassium voltage-gated channel subfamily C member 1)
- KCNJ5 (potassium inwardly rectifying channel subfamily J member 5)
- KCNN1 (potassium calcium-activated channel subfamily N member 1)
- LIPE (lipase E, hormone sensitive type)
- LOC100129503
- LOC100287008
- LRRC75B (leucine rich repeat containing 75B)
- MAPK8 (mitogen-activated protein kinase 8)
- MAPRE2 (microtubule associated protein RP/EB family member 2)
- MBD3 (methyl-CpG binding domain protein 3)
- MBNL2 (muscleblind like splicing regulator 2)
- MEF2D (myocyte enhancer factor 2D)
- MEGF6 (multiple EGF like domains 6)
- NBR2 (neighbor of BRCA1 lncRNA 2)
- NPTXR (neuronal pentraxin receptor)
- NR5A2 (nuclear receptor subfamily 5 group A member 2)
- NR6A1 (nuclear receptor subfamily 6 group A member 1)
- NSUN6 (NOP2/Sun RNA methyltransferase 6)
- PAPOLG (poly(A) polymerase gamma)
- PARP3 (poly(ADP-ribose) polymerase family member 3)
- PCDHB12 (protocadherin beta 12)
- PKNOX2 (PBX/knotted 1 homeobox 2)
- PLCE1 (phospholipase C epsilon 1)
- PLXDC1 (plexin domain containing 1)
- PPFIBP2 (PPFIB scaffold protein 2)
- RAB6A (RAB6A, member RAS oncogene family)
- RANBP3 (RAN binding protein 3)
- RGS10 (regulator of G protein signaling 10)
- RND1 (Rho family GTPase 1)
- RNF6 (ring finger protein 6)
- RPS4Y1 (ribosomal protein S4 Y-linked 1)
- RYR1 (ryanodine receptor 1)
- SARM1 (sterile alpha and TIR motif containing 1)
- SLC17A7 (solute carrier family 17 member 7)
- SLC1A2 (solute carrier family 1 member 2)
- SLC2A5 (solute carrier family 2 member 5)
- SNX29P2 (sorting nexin 29 pseudogene 2)
- SPOCK2 (SPARC (osteonectin), cwcv and kazal like domains proteoglycan 2)
- SPTLC2 (serine palmitoyltransferase long chain base subunit 2)
- SWAP70 (switching B cell complex subunit SWAP70)
- SYN3 (synapsin III)
- TCEAL2 (transcription elongation factor A like 2)
- TM4SF5 (transmembrane 4 L six family member 5)
- TNFRSF25 (TNF receptor superfamily member 25)
- TP53I11 (tumor protein p53 inducible protein 11)
- TPM3 (tropomyosin 3)
- WDR55 (WD repeat domain 55)
- WSCD1 (WSC domain sialate O sulfotransferase 1)
- XIST (X inactive specific transcript)
- XYLB (xylulokinase)
- ZFP64 (ZFP64 zinc finger protein)
- ZNF419 (zinc finger protein 419)

Down-regulated or lower (100):
A1CF, ACADS, ALPK1, ANXA6, APBB3, APLP1, ATAT1, B9D2, BCORL1, C1QTNF3, CACNA1H, CAMK4, CD83, CDKN2D, CHRNA9, CLIP4, COPZ2, CORO7, CRY2, CTC1, DGAT1, DHX35, DNAJA4, DNMT3A, DUSP2,
ERCC4, F2R, FANCE, FBXL7, FKBP10, GPR143, GPR21, GPR27, H2BC14, HSD17B1, IL17RA, ITGA10, ITGA3, KCNK12, KIFAP3, KLHL21, LINC00597, LOC100288941, LOC390998, LOC80054, MAP3K1, MAP3K6, MBTD1, MEFV, MMP9,
PGGHG, PIGQ, PIM2, PITX2, PLA2G4C, PLCXD1, PLEKHB1, PRELID3A, PRODH, PYHIN1, RAB3A, RASL11B, RELB, RHPN1-AS1, RNF39, RNF43, RPL10L, RPL13P5, SAP30L-AS1, SAYSD1, SCRN3, SECTM1, SLC29A3, SLPI, SMIM14,
SOWAHC, SPINK4, STIM1, STMN3, TAF4B, TAGLN, TAOK1, TBKBP1, TFF2, TMEM53, TMPRSS4, TNFRSF11A, TNRC6B, TRIM25, TRNAU1AP, TUBA3D, UBQLN4, WLS, XDH, XRCC2, YIF1B, ZBTB48, ZNF136, ZNF442, ZNF862

Gene list: ornidazole-2272
